L-Thyroxine (sodium salt pentahydrate)_SW48
Homo sapiens, Harmonizome dataset Tahoe Therapeutics Tahoe 100M Perturbation Atlas

L-Thyroxine (sodium salt pentahydrate) perturbation in SW48 cell line (Tahoe Therapeutics)

Set type: drug perturbation
Association: gene-drug perturbation associations by differential expression of gene following drug perturbation
Measurement: gene expression by RNA-seq

Increased expression (100):
AREG RCOR1 HSPA8 ITGA2 NDRG1 TSC22D2 RPS2 ITGB1 GOLGA4 ZFP36L1 HIVEP2 ACTG1 HILPDA MACF1 FHL2 MARK3 PLAUR MYO5B ZSWIM6 ATXN1 WAC NUP58 LAMC2 KMT2C CLIP2
YAP1 SGPP2 RABGEF1 POTEF HSP90AB1 SPRED2 ZFAND3 ESYT2 SEPTIN9 KDM6A GBE1 CTNNA1 GAPDH ITGA6 RNF145 ITPRID2 SLC2A1 TMF1 EREG MBOAT2 HMGA1 ARHGAP42 RAB6A AKAP9 RPS3
SGMS2 BNIP3L MED13L EGR1 UBA6 DPY19L1 FZR1 WWC1 RPS12 KDM7A DSCAM RBM39 ACTR3 RSRC2 SLMAP DYRK1A FHIP1A DUSP4 TMEM41B DCLK1 SIPA1L1 FLNA KMT2E BACH2 GPAT3
RPS18 COG5 RPL21 RBPJ SNX9 SPAG9 GARS1 ARL8B ITPKC SH3RF2 PPARD YTHDC1 MRTFA SLC12A2 LAMA4 DDIT4 PPP2R2A MT2A UPP1 UBQLN1 FOXJ3 BIRC3 SRRM1 ATP1B3 IRS2

Decreased expression (100):
CD55, CD36, GPRC5A, PTMA, IMMP2L, HDAC2, RPL35A, HMGA2, HSPD1, FERMT1, RPS24, IER3, LMO7, MKI67, AHNAK, ANXA1, FRAS1, SCD, HSP90AA1, RPL34, PRKDC, KLF5, SMYD3, RPLP1, RAD51B,
CUX1, HSP90B1, HPGD, RPL12, TPT1, ANK3, HNRNPA2B1, CCSER1, TUBB, SERINC5, RPL23, MTAP, FHIT, PATJ, HECTD1, HSPA5, AOPEP, TMEM123, RBM25, MBNL1, BMP4, KRT8, EZR, S100A6, FTH1,
CANX, GNAT3, TMSB10, RPLP0, LRP8, KPNB1, ITGB4, VTI1A, IGFBP3, RPL4, DYNC1H1, ZBTB7C, HMGB1, RSL1D1, RPS19, DIAPH2, CTDSPL, KRT18, MTHFD1L, GNB1, TBL1X, TANC1, DEK, LAMB3, PALS2,
CCT4, EHBP1, HNRNPD, CENPF, IARS1, FBL, NFIA, MAML3, RPS4X, ANKIB1, RPL8, EFNA5, NFE2L2, HMGB2, PTPRK, PDXK, PARD3B, AGPAT3, SMARCC1, TXNRD1, CCT6A, CBX3, S100A10, FAF1, ZCCHC7
